Set: CRCGN016_MCF10A.TP53.M_24H:F07
Species: Homo sapiens
Database: Harmonizome dataset Carcinogenome Chemical Perturbation Carcinogenicity Signatures
Description: nitrosoethylmethylamine 99.45 um perturbation at 24 h in MCF10A.TP53.M (Carcinogenome)
Set type: small molecule perturbation
Association: gene-small molecule perturbation associations by differential expression of gene following small molecule perturbation
Measurement: gene expression by L1000 assay

Increased expression (3):
CCL2 CIAO3 FKBP14

Decreased expression (3):
- SGK1 (serum/glucocorticoid regulated kinase 1)
- CTNND1 (catenin delta 1)
- MYO1F (myosin IF)
